Organism: Homo sapiens
Source: Enrichr library LINCS L1000 Chem Pert
Set type: genes differentially expressed after treatment with a drug or compound
Resource: https://clue.io/

Up-regulated or higher (29):
ABHD2, ADAP1, ADH5, APMAP, ARID5B, ASAH1, ATP5F1D, CBLL1, CCR9, CDC14B, CLDN7, CLN5, CROCC, CYP2R1, DUSP22, EDA, EMC7, ENPP1, HLA-DRA, IGHM, KIAA0753, LRPAP1, NOS3, PHKB, SOX11,
TANC2, TMEM230, UBE2C, ZWINT

Down-regulated or lower (14):
PTPRC, LMX1B, EED, PTPRK, STAT5B, CPOX, CPNE6, STK38, GMNN, HTR3A, OXCT1, HAUS7, CDC16, NOTCH1

Gene list: CPC006 PC3 24H-BRD-K26664453-10.0
